Organism: Rattus norvegicus
Source: Enrichr library TG GATES 2020
Set type: genes differentially expressed in rat or human cells and tissues after a compound
Resource: https://toxico.nibiohn.go.jp/english/

Genes (47):
Arhgap11a Asns Aurka B4galt5 Ccnb1 Ccnb2 Cdkn1a Cebpz Csgalnact1 Cyp26a1 Degs1 Dpf3 Ect2 Ednra Esrrg Foxa3 GM28035 Gpm6a Gpx2 H6pd Id2 Irx1 Jmjd1c Kif11 Knstrn
Lgalsl Lmcd1 LOC100911033 LOC102555913 Nr1i3 Nusap1 Orc6 Phgdh Pla2g12a Rapgef4 Rtn4ip1 Sass6 Slc27a5 Sltm Spink1 Ssx2ip Tacc3 Tspo Ube2c Vldlr Vps37b Wipi1

Gene list: 24hr desmopressin acetate
